Rora gene truncation mouse GSE20646 sample 2393
Mus musculus, Enrichr library Gene Perturbations from GEO

Study: GSE20646
Set type: genes differentially expressed after knockdown, knockout, mutation or overexpression of the named gene
Resource: http://www.ncbi.nlm.nih.gov/geo/

Up-regulated or higher (216):
Popdc2, Mpi, Cpe, Trp53inp2, Tceal5, Tespa1, Mettl24, Mogs, Cenpn, Zfp42, Lgals1, Pf4, Cdca7, Mc3r, Rbp7, Rala, Tex2, H2ap, Lyn, Rubcn, Rragd, Evi2a, Kcnip3, Wdsub1, Hes1,
Col7a1, Pebp1, Gm6812, Mocs2, Itpka, Abhd16a, Tmcc2, Gem, Plekhb1, Sparcl1, Bmi1, Or8w1, Cat, Ddit4l, Meox2, Smyd2, Nqo2, Or7g33, Zfp597, Hoxa6, Des, C1qc, Slc25a25, Pitpna, Fam167a,
Spink7, Noct, Fam131a, Fam78a, Tgfb1, Slc38a3, Gpx3, Rrad, Cldn25, Tmem234, Phpt1, Ubqln4, Drc11l, Tnfrsf22, F7, Synpo2l, C1qtnf4, Dnai1, Abca8a, Igfbp5, Ca1, Sstr2, Rom1, Cacng6, Hikeshi,
6430571L13Rik, Maged2, Tagap1, Ermn, Zranb3, Eif1ax, Nes, Tnfrsf1a, Dpep3, Maf, Scel, Dnase1l1, Celsr2, Dusp1, Zbtb12, Saxo5, Ctnnbl1, Agpat5, Wnt3a, Abra, Tob1, Gdf11, Rab11fip5, Gstt1, Htt,
Mamstr, Btbd1, Or9k2b, Vegfa, Dkk3, Aimp2, Tecta, Shisa2, Tas1r1, Prkag2, Cdk19os, Tmem98, Hhex, Hfe, Cyb5b, Dynll1, Zfp111, Adamts5, Fibcd1, Katnal2, Smarcd3, Mapk14, Avil, Syce2, Tfrc,
Rpia, Prss42, Gpsm2, Syt9, Ky, Sh3rf2, Tnk2, Neurog2, Mbd3l1, Fem1b, Ccdc50, Cptp, Dpys, Nxpe2, Cntnap5b, Tfdp1, Cyct, Tmem100, Slc6a8, Irgm2, Rasd2, Btbd6, Nkain1, Tnnt2, Bhlhe40,
Cyp2j13, Hmga2-ps1, P2ry10b, Nol12, Reep5, Kcna7, Or14j7, Ankrd34a, Lrrc38, Pla2g10, Emc3, Rassf3, Ush1c, Or51h5, BC004004, Ubap1l, Qser1, Pomp, Casr, Hoxc10, Actr1b, Acvr2b, Pole4, Orc1, Gck,
Dbp, Capn5, Fndc10, Calm2, Sorl1, Pcsk6, Gfer, Slc22a4, Hps6, Fhod1, Sertad3, Adcy9, Stbd1, Msl1, Nrep, Sack1d, Plpp7, Cap1, Tmem134, Epdr1, Syngr2, Dusp10, Ca11, Phka1, Efna1,
Mypop, Mss51, Riiad1, Fchsd2, Cetn2, Stab2, Mmp2, Ddah1, Hsph1, Kctd15, Hexim1, Pdp1, Eef1akmt1, Zfp622, Ankrd1, Aldh1a1

Down-regulated or lower (384):
Naa25 Igfals Ahcyl1 Krtap6-5 Dgat2 Cdc40 Parl Tnfrsf12a Bhlhb9 Map2k3 Hacd3 Apbb3 Gm5785 Plpp3 Ucp1 Or6f1 Cidea Snhg18 Hacd2 Olfm1 Gm14964 2610035D17Rik Clu Sfxn1 Prm1
Lmcd1 Aoc3 Serinc3 Lhpp Tkt Nrg4 Plin5 Plin3 5031439G07Rik Cdhr3 Pon1 Ppp1r1a Sox17 Dusp29 Gna13 Bscl2 Myl2 Csrp3 Slc25a30 Mia Csnk1e Nme1 Fbxo32 Cacng1 Dnajb9
Snhg16 Tfcp2l1 Fah Cox8a Hspa2 Fkbp5 Cfd Otop1 Slc36a2 Acer2 Or4d10b Hspb7 Zfp787 Tspo Gdpd5 Tmem45b Gramd1b Apoc1 Nacad Foxp3 Fbxw5 Klhl38 Srsf5 Slc25a33 Napb
Tnni1 Rassf4 Erc2 Ociad2 Slc16a9 Dusp18 Mgmt Fbxo10 Slc43a1 Fbln7 Idh3b Amy2a5 Pde7a Fam32a Rgcc Bet1l Prss55 Ctsz Ucp3 Trmt61a Rab27a Scn1a Gadd45g Syngr3 6430548M08Rik
Pfkfb3 Lmod2 Cbr2 Cidec Cox6a1 Eri2 Spsb1 Gadd45a Idh1 Nudt8 Sumo3 Arxes2 Arrdc2 Mgst1 Plekhn1 Sat1 Rhpn2 Lrg1 Atosa Zranb2 Dhrs4 Mocs1 Dbi Glt28d2 Phlda1
Zbtb16 Elovl6 Ascc1 Shroom1 Lynx1 Abhd8 Cyp2c50 Glul Adrb2 Slc25a22 Ccdc134 Wbp1l Slc50a1 Ggnbp1 Angptl4 Msrb2 Poln Cdk5rap1 Hectd1 Chst8 Orm1 Pik3cb BC048679 Mat1a Spr
Ehhadh Twf2 Kctd13 Rbks Atp1b4 Bkgd Egfbp2 Nlrp4b Hspg2 Pdp2 Mustn1 Nat8l Ifi27 Lrrc8a Dnmt3l Stxbp2 Fgfbp1 Lrrc30 Smtnl1 Cox18 Cd3g Trp53inp1 Tnnt1 Zfp691 Csrnp1
Otub2 Atp6v0e Cnksr1 Tpm3 Gstm2 Gm9895 Scd1 Nsmce3 Cstb Zfas1 Ppp1r3c Senp1 Arrdc3 Nudt18 Cds1 Arhgap23 Ifi44l Acly Cyb5a Timm10 Fasn Rab15 Galnt15 Shld2 Uqcc6
Gpt2 Txnip Myom3 Adora1 Slc30a2 Mfge8 Wnt4 Apoe Sun2 Aatk Peg3 Miga2 Mup3 Pck1 Chst1 Egln3 Thrsp Serpina3n Prkcd Adipoq Cyp2e1 Hebp1 Lrtm1 H6pd Tspan12
Map3k6 Amy1 Sdc4 Kcnj11 Zwint Dusp26 Ankrd2 Gm10021 Pla2g12a Slc27a2 Ltc4s Ifi27l2a Cebpa Pet100 Usp3 Tnnc1 Hmox1 Foxo1 Insl6 Tuba1c Fbxo21 Dennd1a Ppp1r15a Uros Echdc3
Tspyl4 Ntf3 Axin2 Smox Vamp8 Igfn1 H19 Mybph Ogfod2 Akirin1 Atf5 Ano8 Ca14 Mif Atp2a2 Itpripl1 Pnpla3 Thumpd1 Nr1d2 Cmtm7 Myo1e Ppm1m Plin2 Acaca Awat2
Ttr Tmem82 Gcat Egr1 Pank1 Apod Rit1 Tmem131l Ces1d Slc7a8 Cotl1 Aacs Tmcc3 Ggh Garre1 Rab6b Pitx3 Setdb2 Cdkn1a Sertad2 Letmd1 Itpk1 Slc25a5 Slc25a17 Gm9757
Tuba1b Prkar2b Gpx8 Adig Akap8l Gstk1 Opn1mw Myl3 Mrap Csad Fitm2 Mbl1 Apoa5 Manea Hip1r Prr33 Vldlr Pygl Chpf Depp1 Itga5 Gabarapl1 Sprr2j-ps Kcnj12 Pik3r1
G0s2 Mocos Eif4ebp1 Cox20 Kcnj2 Nbdy Nat14 Hsd17b12 Ampd1 E330037I15Rik Foxk1 Retreg1 Ddit4 Gsta3 Cdh13 Ttll7 Mt1 Slc38a5 Timm8a1 Smoc1 Chac1 Acaa1b Actc1 Herpud1 Slc9a1
Fuom Rnf144b Pfkl Fam117b Or12d12 Slc25a1 Dlg5 Hp Agpat2 Itpr1 4933429H19Rik Pnmt Zfp36 Tcea2 Ddt Wap Ip6k3 Hsd11b1 Tshz1 Gpx1 Serf1 Lcn2 Rorc Mettl21c Ephx2
Smim15 Dram1 Exoc7 Cd1d1 D5Ertd579e Zfp263 Zfyve21 Trim63 Slc37a4
